Donor T-Cells Day Bmt GSE144588 4
Mus musculus, Enrichr library RNAseq Automatic GEO Signatures Mouse

Study: GSE144588
Set type: genes differentially expressed between conditions of a GEO RNA-seq study

Up-regulated or higher (250):
Bhlhe40 Cdk6 Il12rb1 Hip1 Ube2c Gna15 Prr5 Cdca8 Popdc2 Dock5 H3c11 Asf1b Capg Kif15 Birc5 H2ac4 Clspn Osbpl3 Klrc1 Cemip2 Il18r1 Serpinb6b Wdr62 2610318N02Rik Plk3
Atf6 Mcm5 Ifitm2 Il1rl1 Tmem163 Troap Foxm1 Chsy1 Icos Dusp5 Espl1 Kif20a Prr11 H2ac15 Kif14 Gas7 H2ac10 Dennd5a H3c3 Niban2 Hip1r H4c6 Nkg7 Gtse1 1500009L16Rik
Anxa2 Lrrk1 Mapre2 Paqr4 Cbfa2t3 H2bc9 Lgals3 Nsd2 H4c11 Knstrn Cxcr3 Ksr1 Ybx3 S100a6 H4c12 Atxn1 Mybl2 F2r Havcr2 Plekhg3 Clic4 Dlgap5 Bub1b Serinc3 Casp3
Tpx2 Lpcat4 Plp2 Slamf7 Lilrb4a Ncapg2 H2bc11 Arhgap11a Gng2 Ccna2 Vim H3c8 Pdcd1 Lgals1 Ehd4 Tbx21 Myo1c Sytl3 Cdca2 Bspry Ptms S100a11 Pglyrp1 Nek2 Rad54l
Arhgap19 Hk2 Ptpn11 Syne3 Spag5 Il1r2 Ncaph Palm Vmp1 Cenpa Ifitm3 Pik3ap1 Il2ra Chst11 Stard10 Litaf Ccr5 E2f2 Bak1 Irf5 Ptprj Kif23 H2bc3 Farp1 Ticrr
H1f5 Tigit H2bc8 Coro2a Crmp1 Metrnl Top2a Epas1 H3c15 Gem Incenp Ptpn3 Zbtb32 Fkbp5 Prdm1 Gzma Ly6a Id2 Cxcr6 Gzmb Kif22 Plek Nucb1 Pole Rom1
Atp2b4 Acot7 Icosl Cenpe Rilpl2 Kif11 Agpat4 H3c2 Serpinb9 Prc1 Gcnt1 Emp1 Cep85 Itgax Klrk1 Pmaip1 Lamc1 Galnt3 HIST1H2AP Themis2 Tcf19 Plk1 Ptpn13 Pacsin2 Csf1
Mki67 Lmnb1 Tjp2 E2f8 H1f3 Lpgat1 Podnl1 Swap70 Lag3 Kif18b Ckap2l Rrm2 Fhl2 Ctla4 Itgb1 BC030867 H2bc14 Myo1f Il2rb Pif1 H3c6 Lig1 Adam19 Prf1 Cdca3
Aspm Map2k3 Il12rb2 St14 Adam8 Gm13237 Cit Entpd1 H2bc12 Ahr Runx2 Pfkp Hmgb2 H4c2 Itpripl2 Cpd Coxfa4l3 Gnptab Anln Cenpf Efhd2 Xdh Dok2 Kcnk5 Rhoc
Ccnb2 Il18rap Brca1 Tedc1 Arsb Prr13 Baz1a S100a4 Gpc1 Cdc25b Ccnf Ifng Spock2 Fasl Sema7a Chaf1a Uhrf1 Slc25a24 H2ac11 Ncald Adap1 Sytl2 H2bc15 Cish Arhgap26

Down-regulated or lower (249):
2510009E07Rik Abca1 Abi3 Abtb3 Actn1 Acvr1b Acvrl1 Adcy6 Adrb2 Afap1 Aff3 Afp Akt3 Amigo2 Ampd3 Aqp3 Arhgap29 Arhgap5 Arhgef11 Arl4c Arrb1 Art4 Atn1 Atp1b1 Bach2
BC094916 BC106179 Bcl11b Bcl9 Bmyc Btg1 Cacna2d4 Camsap2 Cbarp Ccm2 Ccnd2 Ccr7 Cd2ap Cd55 Cerk Chst15 Cnksr3 Cnr2 Crim1 Ctss Cul9 Cxxc5 Cyria Dag1 Dapk1
Dapl1 Dbp Dennd11 Dlg4 Dnajb2 Dntt Dstyk Dyrk2 Dzip1 Enc1 Ephb6 Ephx1 Ets2 Etv3 Evl Fam78a Fbxo32 Foxo1 Foxp1 Frmd6 Gabrr2 Ggt5 Gm1043 Gpr146 Gpr83
Gprasp1 Gprc5b Gvin3 H2-Ob Hsdl1 Ifi208 Ifi209 Ifit1bl1 Ifngr2 Ift80 Igf1r Igfbp4 Igsf23 Il16 Il4ra Il6ra Il6st Inpp5f Insr Irf2bpl Irf6 Irs2 Itga6 Itgae Jmy
Kcna2 Kcnc1 Kcnh2 Kdm5b Kif1b Klf3 Klhl3 Ksr2 Ldhb Ldlr Ldlrap1 Lef1 Lrig1 Lrp6 Lrrc1 Lrrc75b Ltb Lypd6b Maml3 Map3k14 Map3k3 Mettl27 Mgrn1 Mgst2 Mical3
Mmp15 Mob3b Ms4a4c Mtss1 Mturn Myo10 Nacc2 Nckap5l Nedd4l Nlk Nr1d1 Nr1d2 Nrp2 Nsg2 Otud1 Pacsin1 Pakap Parp8 Patj Pde4b Pde4d Pdk1 Peli1 Phf21a Plekha1
Plekha6 Pmepa1 Pou6f1 Ppp1r13b Ppp1r3f Prpf40b Ptprf Qser1 Rab3ip Rab6b Ralgps2 Ramp1 Rapgef4 Rapgef6 Rarg Rasgrf2 Rere Retreg1 Rflnb Rgcc Rgmb Rhoh Rnf122 Rnf144a Rnf32
Rps6ka2 Sall2 Satb1 Scmh1 Scml4 Sele Selenop Sell Sema4b Sesn1 Sesn3 Sgk3 Sh3pxd2a Siah1a Sipa1l2 Ski Slc12a7 Slc14a1 Slc16a5 Slc25a23 Slc28a2b Slc49a4 Slc6a19 Smad1 Smad7
Snx30 Sorcs2 Sox4 Sp6 Spsb1 Ssbp2 St8sia1 St8sia6 Stambpl1 Stard5 Stx1a Syde1 Tanc1 Tbc1d16 Tcf7 Tcp11l2 Tdrp Tet1 Tgfbr2 Tgfbr3 Thada Thra Tmem108 Trdc Treml2
Trib2 Trio Tspan32 Ttc28 Ttc3 Txk Usp28 Vipr1 Whrn Xkrx Xpc Zbtb18 Zbtb20 Zbtb4 Zeb1 Zfp354c Zfp36l1 Zfp395 Zfp710 Zfp831 Zhx2 Znrf1 Znrf3 Zscan2
